Set: tretinoin homo sapiens gpl96 gse5007 chdir
Species: Homo sapiens
Database: Enrichr library Drug Perturbations from GEO 2014
Study: GSE5007
Set type: genes differentially expressed after treatment with a drug or compound
Resource: http://www.ncbi.nlm.nih.gov/geo/

Up-regulated or higher (128):
MBNL1 CPD CHST6 RPL23A ACTG1 TYROBP BTG1 THBS1 RPS19 GLRX ALOX5AP RPS18 MYL6 RPS23 MRLC2 RGS2 CCR1 CYBA EEF1A1 NCF4 GPX1 ITM2B LSP1 NPC2 CEBPD
UQCRB RPL37A RPS3 HLA-G FCER1G UBC OAZ1 RPL36AP52 CEBPB SERF2 RPLP0 SLC25A3 ATP6V0D1 LAPTM5 CXCL8 RPS11 GABARAP C6orf62 S100A4 RPL15 RPLP0-LIKE EIF3L TIMP1 CFP HCG_1749005
VSIG4 PRR13 CYBB PTPN6 UBB RPL39 SLA PABPC1 LST1 PFDN5 PFN1 RPL13A B2M EIF1B H3P6 LAMP1 CLIC1 CADM1 TMSB10 ACTB CAPZB CCL2 CD53 DBI YWHAZ
ITGB2 ATP6V1B2 RPSA SRGN CTSA TRIB1 TPT1 PGD PGAM1 EIF1 RPS9 ARPC5 HNRNPA1P27 RPL7AP12 ARL6IP5 UBA52 NCF1C CTSD RPL11 PMAIP1 NOTCH2NLA CLEC18C RPL31 NCF1B ARPC1B
CCL4 SLC36A2 ASAH1 RPL22 RAB31 APLP2 CD63 HCG_39912 PALLD AIF1 FTL RPLP1 TMSB4XP8 GNAS POR ATP5PD CD47 CTSB PSAP TXNIP RPS10 LBR RAC2 H3-3B ATP5F1E
CFL1 FUCA1 SAT1
